Gestrinone
Homo sapiens, Enrichr library LINCS L1000 Chem Pert Consensus Sigs

Set type: genes differentially expressed after treatment with a drug or compound
Resource: https://maayanlab.cloud/sigcom-lincs/#/Download

Up-regulated or higher (245):
NVL TBL1X GOLGA8H CELF1 GLA ZNF512B CIAO3 ASS1 NXF1 CHD4 TNNC2 KLHL41 MYL1 ITGAE HSD17B11 NOTCH2NLA TAF2 SRSF11 PPIF PIEZO2 RBM26 OGT ADGRG6 TTN SNTB2
SMPX PSAT1 SCG5 RBM25 CDC7 ZEB1 RUFY3 RAPGEF5 PUS7 DOCK9 BST2 PDE10A SLC7A1 PNN FAM120A AK2 POLG2 MYBPC2 PIAS1 SACS COL9A3 TAC1 SUPV3L1 FBXW12 EHD3
BRD2 NR2C1 CREB3L2 DNAJA3 CSF3R MYBL1 HERC2 CHD9 STUB1 CLIC5 HOXC10 RUNX1 PXDN HNRNPA1 PRKCZ SV2C NAA15 TRPS1 KPNA6 GALNT14 SETBP1 CA3 CCDC86 SLPI SLC26A2
MAP4K4 EXT1 FNDC3B CUX1 ADCY9 RBM34 VLDLR DDX39A DKC1 DOCK4 CAPN2 TFF3 CYC1 PGBD5 SLC2A5 NOP2 AGO2 COL3A1 POLR3E GPR88 NME1 CDC25A NOL9 CHD7 STC2
REEP1 PPP1R13B THY1 USP48 TTC28 NPIPB3 RRP12 SLK ASRGL1 MAST2 ATF5 RFX5 ANAPC5 ESF1 GAL SLC38A1 BTAF1 KLK5 TASOR2 MIA FNBP4 RABGGTB MYBPC1 PEG3 BOP1
CHSY1 NUDT9 COBL MUC16 VTCN1 RET ANKRD11 NAA40 ZBED2 MRTO4 CP IRAK1 PDPK1 GPX7 JADE3 FUT1 CLK4 OTUD4 KIF1A LONP2 LAMP5 TNFRSF10B DDX21 PDGFRL PDZK1
MDN1 FKBP11 GPER1 ZZEF1 ZNF721 MATN2 ARHGAP29 MRPS2 KRT14 FOXJ3 AGAP1 KRT23 PLXNC1 CORO2B GOLGA8A TAF1D CAP2 SCAF4 ATP1A2 NID2 KAZN CHST15 EIF3A HNRNPH1 NKTR
ARMCX3 PRRC2C PBX3 SCGB1D2 PAEP KRT7 PTPRE NXN LUC7L3 SCGB2A2 CILP MAMLD1 ZBTB35 SLC35E2B MGLL SUV39H1 FAM13B LPL RBM6 NOLC1 PLAAT3 C2CD2 ASNS LMO2 INSR
CSPP1 NPY1R CEP350 CEBPD ANK2 PUF60 NR2F2 AZU1 SPEN TRIO TNNI1 NEFH HEATR1 CALCA RPL10 HMBOX1 EIF5B ATP2A2 NOP56 CEP170 ATF4 SRM KIF20A VPS28 IFI27
OLFML2A SCRIB ZFHX4 MSLN NFIB CHAC1 TTC39A POLR3B RASSF1 OXA1L GAS1 GNA11 HERC1 RTN2 NBPF10 ERLIN1 CLEC11A COL16A1 NNMT EEF1D

Down-regulated or lower (247):
ACP5, ADAMDEC1, ADGRE5, ADM, ADORA2B, AHR, AK4, AKR1C3, ALCAM, ALDH1A1, ALDH3A1, AMIGO2, AMPD3, ANXA4, AQP1, AQP9, ARHGEF3, ATOX1, ATP5PD, ATP6V0E2, BAG2, BAG3, BCAS3, BCL2A1, BIK,
BTG2, BUD23, CAMK2N1, CAPG, CAPNS1, CCL13, CCL19, CCL2, CCNB1IP1, CCR7, CD1E, CD44, CD48, CD52, CD59, CD74, CD86, CD99, CDH1, CDKN1A, CEACAM6, CES1, CH25H, CHI3L2, CHMP5,
CLCA2, CLCN3, CLDN8, CLEC10A, CLEC4A, CNN1, CNN2, COL7A1, CPA3, CREM, CRYBG1, CRYL1, CST3, CSTB, CTSH, CTSS, CXADR, CXCL3, CYP1B1, CYTIP, DEFB1, DHRS7, DKK1, DSP, DSTN,
DUSP5, E2F2, EAPP, ECM1, EHF, EMP1, ENC1, ENPP2, ENTPD1, EPCAM, EPS8, ERBB4, ESRP1, ETS2, FCER1A, FGFR3, FLNA, FOSL1, FOSL2, FTH1, FUCA1, FZD5, FZD7, G6PD, GALNT12,
GALNT3, GM2A, GNAI1, GNG11, GPNMB, GPR137B, GPR65, GPX2, GRB7, GSTO1, GTF2H5, GYPC, HACD1, HMGCS2, HNMT, HOPX, HPGD, HSPB1, IARS2, ID1, ID2, ID3, IFI16, IFITM1, IFITM3,
IGFBP2, IL13RA2, INSIG1, JAG1, JUNB, KLRB1, KRT18, KRT19, KRT6A, KYNU, LAMP3, LBH, LCP1, LEFTY1, LMBRD1, LPXN, LSM3, LSM5, LY6D, MAGEH1, MAL, MAOA, MAP7, MGAM, MGST3,
MLF1, MMP1, MMP12, MMP3, MMP7, MSMO1, MYL12B, NDFIP1, NEBL, NPC2, NQO1, NR0B1, NR4A1, NR4A3, NT5E, PALLD, PDGFC, PERP, PGAP3, PHLDA1, PIK3CA, PLA1A, PLA2G2A, PLBD1, PLPP3,
PNRC1, POLD4, PON3, PPP1R3C, PTGER4, PTPRO, QPCT, RAB17, RAB25, RAD23B, RAMP1, RBM47, RFC2, RHOB, RIPK4, RNASE6, RNH1, RPP38, RPS4Y1, RRAS, S100A10, S100A11, SAT1, SCGB1A1, SDC4,
SELENOP, SEMA3C, SERPINI1, SESN1, SLA, SLC18A2, SLC39A8, SLC67A1, SMAGP, SOCS1, SORD, SPAG16, SPINT2, SPP1, SPR, SRC, SSBP2, SSX1, ST13, STC1, STEAP1, TACSTD2, TAGLN2, TAL1, TFDP2,
TFPI, TGFB1, TGFBI, TGIF1, TMEM106B, TMEM14B, TMPRSS2, TNFSF10, TNIP1, TPM4, TPSAB1, TPSB2, TRIB2, TRIM16, TSC22D1, TSPAN4, TUBB2A, TXNIP, TYRP1, UCHL1, ZDHHC4, ZFP36L1
